Organism: Homo sapiens
Source: Harmonizome dataset LINCS L1000 CMAP Signatures of Differentially Expressed Genes for Small Molecules
Set type: small molecule perturbation
Association: gene-small molecule associations by differential expression of gene following small molecule perturbation
Measurement: gene expression by L1000 assay

Increased expression (84):
- 1060P11.3
- ABCG2 (ATP binding cassette subfamily G member 2 (JR blood group))
- ACKR3 (atypical chemokine receptor 3)
- ADIRF (adipogenesis regulatory factor)
- AEBP1 (AE binding protein 1)
- ANXA1 (annexin A1)
- ASNS (asparagine synthetase (glutamine-hydrolyzing))
- ASS1 (argininosuccinate synthase 1)
- ATF3 (activating transcription factor 3)
- BAG3 (BAG cochaperone 3)
- BGN (biglycan)
- BTG3 (BTG anti-proliferation factor 3)
- CBS (cystathionine beta-synthase)
- CCN2 (cellular communication network factor 2)
- CDC50B (cell division cycle 50 P4-ATPase accessory subunit B)
- CHAC1 (ChaC glutathione specific gamma-glutamylcyclotransferase 1)
- CHI3L1 (chitinase 3 like 1)
- CHI3L2 (chitinase 3 like 2)
- CITED2 (Cbp/p300 interacting transactivator with ED-rich tail 2)
- CTH (cystathionine gamma-lyase)
- CXCL2 (C-X-C motif chemokine ligand 2)
- CYP4B1 (cytochrome P450 family 4 subfamily B member 1)
- DDIT3 (DNA damage inducible transcript 3)
- DDIT4 (DNA damage inducible transcript 4)
- DNAJB1 (DnaJ heat shock protein family (Hsp40) member B1)
- DOK5 (docking protein 5)
- EGLN3 (egl-9 family hypoxia inducible factor 3)
- EGR1 (early growth response 1)
- EIF1 (eukaryotic translation initiation factor 1)
- ETS1 (ETS proto-oncogene 1, transcription factor)
- EZR (ezrin)
- FBXO11 (F-box protein 11)
- FOS (Fos proto-oncogene, AP-1 transcription factor subunit)
- FOSB (FosB proto-oncogene, AP-1 transcription factor subunit)
- FTH1 (ferritin heavy chain 1)
- GADD45B (growth arrest and DNA damage inducible beta)
- H2AC8 (H2A clustered histone 8)
- HMOX1 (heme oxygenase 1)
- HSD17B6 (hydroxysteroid 17-beta dehydrogenase 6)
- HSPA1A (heat shock protein family A (Hsp70) member 1A)
- HSPA6 (heat shock protein family A (Hsp70) member 6)
- IER5 (immediate early response 5)
- IGFBP5 (insulin like growth factor binding protein 5)
- INSIG1 (insulin induced gene 1)
- ITGA8 (integrin subunit alpha 8)
- JUN (Jun proto-oncogene, AP-1 transcription factor subunit)
- JUNB (JunB proto-oncogene, AP-1 transcription factor subunit)
- KLF4 (KLF transcription factor 4)
- KLF6 (KLF transcription factor 6)
- KRT19 (keratin 19)
- LMO4 (LIM domain only 4)
- LTBP1 (latent transforming growth factor beta binding protein 1)
- MMP1 (matrix metallopeptidase 1)
- MMP3 (matrix metallopeptidase 3)
- MT1F (metallothionein 1F)
- NDRG1 (N-myc downstream regulated 1)
- NEAT1 (nuclear paraspeckle assembly transcript 1)
- NMRK1 (nicotinamide riboside kinase 1)
- NR4A1 (nuclear receptor subfamily 4 group A member 1)
- NUPR1 (nuclear protein 1, transcriptional regulator)
- PDGFRA (platelet derived growth factor receptor alpha)
- PEG3 (paternally expressed 3)
- PPP1R15A (protein phosphatase 1 regulatory subunit 15A)
- PRELP (proline and arginine rich end leucine rich repeat protein)
- PRKCQ (protein kinase C theta)
- PTN (pleiotrophin)
- PTPRC (protein tyrosine phosphatase receptor type C)
- RGCC (regulator of cell cycle)
- RUBCNL (rubicon like autophagy enhancer)
- SEL1L3 (SEL1L family member 3)
- SERPINH1 (serpin family H member 1)
- SFN (stratifin)
- SOCS2 (suppressor of cytokine signaling 2)
- SULF1 (sulfatase 1)
- TEK (TEK receptor tyrosine kinase)
- TERT (telomerase reverse transcriptase)
- TIMP2 (TIMP metallopeptidase inhibitor 2)
- TMSB15A (thymosin beta 15A)
- TNNT1 (troponin T1, slow skeletal type)
- TPBG (trophoblast glycoprotein)
- TSPYL5 (TSPY like 5)
- VEGFA (vascular endothelial growth factor A)
- WT1 (WT1 transcription factor)
- ZG16 (zymogen granule protein 16)

Decreased expression (87):
LAMC1, CHSY1, MAGED1, STMN1, LAMB1, RACGAP1, HLA-DRA, CEMIP2, PRSS23, DUSP4, SRPX, HLA-DPB1, BMI1, PROM1, EZH2, ACSL1, RAB5IF, SUV39H1, ARF4, GAS7, IER3, JADE2, FLNB, IRS2, YKT6,
TCN1, CD74, TRAPPC3, VCAN, TGM2, LGALS1, NISCH, GPX1, ERBB3, ICMT, HLA-DRB1, APMAP, SPARC, RFX5, ELK3, KHDC4, FABP4, CNP, SLC39A6, QDPR, GSTP1, LBR, NREP, PLK1, ASPH,
FGF13, CST3, CTSH, RPS11, ACTN1, PTTG1, MLEC, ZNF185, CYTL1, USP22, B3GNT1, ADO, TM9SF2, HLA-DPA1, YTHDF1, MET, TGFBR2, DCK, SEPHS1, HOXA10, MARCKSL1, FZD7, ECI2, DYNLT3, CMTM6,
CLTC, SFRP1, TMX4, PGAM1, SERPINE2, NME4, S100A4, AURKA, GINS1, FASTKD5, ARL6IP5, G3BP1

Gene list: BRD-A68065211_2-[(chloroacetyl)(3-chlorophenyl)amino]-N-cyclohexyl-2-pyridin-3-ylacetamide_A375_6.0_h_10.0_um
